Organism: Homo sapiens
Source: Enrichr library LINCS L1000 Chem Pert
Set type: genes differentially expressed after treatment with a drug or compound
Resource: https://clue.io/

Up-regulated or higher (38):
AHNAK AIMP2 APEH ASMTL ATP2B4 ATP6V1E1 ATXN10 BNC2 CDX1 COPZ2 CORO1A DSC3 DVL2 EPB41L1 ERC2 FGA GAS2 GPR31 HCG4B IFNA2 IFNGR1 MBNL1 OTOF PLXDC1 PMAIP1
POLR1HASP SERPINA6 SHTN1 ZNF783 ZNF839 ZNF862 ZNF91 ZNHIT2 ZNHIT6 ZP2 ZPBP ZSCAN12 ZYX

Down-regulated or lower (44):
- ABR (ABR activator of RhoGEF and GTPase)
- DCUN1D4 (defective in cullin neddylation 1 domain containing 4)
- CCDC81 (coiled-coil domain containing 81)
- NR2E3 (nuclear receptor subfamily 2 group E member 3)
- CUL9 (cullin 9)
- IGF1R (insulin like growth factor 1 receptor)
- PVR (PVR cell adhesion molecule)
- GABBR2 (gamma-aminobutyric acid type B receptor subunit 2)
- DDX28 (DEAD-box helicase 28)
- LIN7A (lin-7 cell polarity scaffold A)
- CCNC (cyclin C)
- CD24 (CD24 molecule)
- TMEM106C (transmembrane protein 106C)
- IL27RA (interleukin 27 receptor subunit alpha)
- CD207 (CD207 molecule)
- CACNA1G (calcium voltage-gated channel subunit alpha1 G)
- BRD3OS (BRD3 opposite strand)
- BTBD3 (BTB domain containing 3)
- MAPKAPK5 (MAPK activated protein kinase 5)
- CRCT1 (cysteine rich C-terminal 1)
- ZNF329 (zinc finger protein 329)
- ZNF451 (zinc finger protein 451)
- APOOL (apolipoprotein O like)
- ACSM1 (acyl-CoA synthetase medium chain family member 1)
- GPD2 (glycerol-3-phosphate dehydrogenase 2)
- KCNQ1 (potassium voltage-gated channel subfamily Q member 1)
- HFE (homeostatic iron regulator)
- CDADC1 (cytidine and dCMP deaminase domain containing 1)
- LSR (lipolysis stimulated lipoprotein receptor)
- PIN1 (peptidylprolyl cis/trans isomerase, NIMA-interacting 1)
- TMEM156 (transmembrane protein 156)
- TOX4 (TOX high mobility group box family member 4)
- ADSS2 (adenylosuccinate synthase 2)
- HMOX1 (heme oxygenase 1)
- CASP2 (caspase 2)
- ETS1 (ETS proto-oncogene 1, transcription factor)
- QKI (QKI, KH domain containing RNA binding)
- PROM1 (prominin 1)
- ADCY9 (adenylate cyclase 9)
- CDH6 (cadherin 6)
- EYA2 (EYA transcriptional coactivator and phosphatase 2)
- CHD5 (chromodomain helicase DNA binding protein 5)
- TAX1BP1 (Tax1 binding protein 1)
- IMPDH1 (inosine monophosphate dehydrogenase 1)

Set: CPC015 NPC 24H-eplerenone-10.0
